AF-62-PI84_10uM
Homo sapiens, Harmonizome dataset NIBR DRUG-seq U2OS MoA Box Gene Expression Profiles

Dose=10uM, Ethanone, 1-[1,1'-biphenyl]-4-yl-2-(1H-1,2,4-triazol-1-yl)-, Heme Oxygenase 1 (HO-1) Inhibitors targeting HMOX1 (Novartis, 13603196)

Link: https://pubchem.ncbi.nlm.nih.gov/compound/13603196
Set type: drug perturbation
Association: gene-drug perturbation associations by differential expression of gene following drug perturbation
Measurement: gene expression by RNA-seq

Increased expression (4):
HDAC5, MYL2, TGM2, B4GALT5

Decreased expression (13):
FDFT1, SCD, ACTG1, SQLE, ERG28, CPA4, TMEM97, SH3D19, NCOA1, QKI, HMGCS1, TPM1, MSMO1
